# Atazanavir (sulfate)_LS 180

Organism: Homo sapiens
Source: Harmonizome dataset Tahoe Therapeutics Tahoe 100M Perturbation Atlas
Set type: drug perturbation
Association: gene-drug perturbation associations by differential expression of gene following drug perturbation
Measurement: gene expression by RNA-seq

Atazanavir (sulfate) perturbation in LS 180 cell line (Tahoe Therapeutics)

Increased expression (100):
- PABPC1 (poly(A) binding protein cytoplasmic 1)
- FLNB (filamin B)
- FAT1 (FAT atypical cadherin 1)
- AREG (amphiregulin)
- ITGA6 (integrin subunit alpha 6)
- PTMA (prothymosin alpha)
- EPCAM (epithelial cell adhesion molecule)
- ANXA2 (annexin A2)
- ESYT2 (extended synaptotagmin 2)
- LMO7 (LIM domain 7)
- NPSR1 (neuropeptide S receptor 1)
- PGK1 (phosphoglycerate kinase 1)
- SRRM2 (serine/arginine repetitive matrix 2)
- PPARG (peroxisome proliferator activated receptor gamma)
- LDHA (lactate dehydrogenase A)
- ACTN4 (actinin alpha 4)
- ONECUT3 (one cut homeobox 3)
- MACF1 (microtubule actin crosslinking factor 1)
- GPRC5A (G protein-coupled receptor class C group 5 member A)
- MYO1E (myosin IE)
- H1-0 (H1.0 linker histone)
- ASPH (aspartate beta-hydroxylase)
- KRT8 (keratin 8)
- ITPRID2 (ITPR interacting domain containing 2)
- CD55 (CD55 molecule (Cromer blood group))
- LRRFIP1 (LRR binding FLII interacting protein 1)
- HNRNPA1 (heterogeneous nuclear ribonucleoprotein A1)
- ANTXR2 (ANTXR cell adhesion molecule 2)
- NDRG1 (N-myc downstream regulated 1)
- BAIAP2L1 (BAR/IMD domain containing adaptor protein 2 like 1)
- TXNIP (thioredoxin interacting protein)
- SLC7A11 (solute carrier family 7 member 11)
- SETD5 (SET domain containing 5)
- CEMIP (cell migration inducing hyaluronidase 1)
- RAP1B (RAP1B, member of RAS oncogene family)
- EREG (epiregulin)
- MYH9 (myosin heavy chain 9)
- MED13L (mediator complex subunit 13L)
- PITPNC1 (phosphatidylinositol transfer protein cytoplasmic 1)
- OGA (O-GlcNAcase)
- SPTBN1 (spectrin beta, non-erythrocytic 1)
- FBXW7 (F-box and WD repeat domain containing 7)
- GCC2 (GRIP and coiled-coil domain containing 2)
- FAM13A (family with sequence similarity 13 member A)
- BIRC6 (baculoviral IAP repeat containing 6)
- CCNY (cyclin Y)
- P4HA1 (prolyl 4-hydroxylase subunit alpha 1)
- KIF5B (kinesin family member 5B)
- RALGPS2 (Ral GEF with PH domain and SH3 binding motif 2)
- RBPJ (recombination signal binding protein for immunoglobulin kappa J region)
- PTPRR (protein tyrosine phosphatase receptor type R)
- EIF1 (eukaryotic translation initiation factor 1)
- RNF43 (ring finger protein 43)
- TMSB10 (thymosin beta 10)
- ABHD2 (abhydrolase domain containing 2, acylglycerol lipase)
- SEC31A (SEC31 homolog A, COPII component)
- CALB1 (calbindin 1)
- GREB1L (GREB1 like retinoic acid receptor coactivator)
- KRT18 (keratin 18)
- TAF15 (TATA-box binding protein associated factor 15)
- EPS8 (EGFR pathway substrate 8, signaling adaptor)
- MCL1 (MCL1 apoptosis regulator, BCL2 family member)
- ATP1B1 (ATPase Na+/K+ transporting subunit beta 1)
- ITGB4 (integrin subunit beta 4)
- MED13 (mediator complex subunit 13)
- RNF145 (ring finger protein 145)
- GBE1 (1,4-alpha-glucan branching enzyme 1)
- ANKRD17 (ankyrin repeat domain 17)
- SLC35A3 (solute carrier family 35 member A3)
- FOXO1 (forkhead box O1)
- PTPRK (protein tyrosine phosphatase receptor type K)
- MSI2 (musashi RNA binding protein 2)
- PSD3 (pleckstrin and Sec7 domain containing 3)
- PIGR (polymeric immunoglobulin receptor)
- LAMB3 (laminin subunit beta 3)
- LRCH1 (leucine rich repeats and calponin homology domain containing 1)
- RAB6A (RAB6A, member RAS oncogene family)
- GRIN2B (glutamate ionotropic receptor NMDA type subunit 2B)
- SLCO1B3 (solute carrier organic anion transporter family member 1B3)
- NCOR1 (nuclear receptor corepressor 1)
- BACE2 (beta-secretase 2)
- LAMA4 (laminin subunit alpha 4)
- HSD17B12 (hydroxysteroid 17-beta dehydrogenase 12)
- GDF15 (growth differentiation factor 15)
- VMP1 (vacuole membrane protein 1)
- SREBF2 (sterol regulatory element binding transcription factor 2)
- PCNP (PEST proteolytic signal containing nuclear protein)
- MDM2 (MDM2 proto-oncogene)
- UBC (ubiquitin C)
- IBTK (inhibitor of Bruton tyrosine kinase)
- FERMT1 (FERM domain containing kindlin 1)
- PRSS3 (serine protease 3)
- MBNL2 (muscleblind like splicing regulator 2)
- FHIP1A (FHF complex subunit HOOK interacting protein 1A)
- NF1 (neurofibromin 1)
- CTNND1 (catenin delta 1)
- LOC102724023 (glutamine amidotransferase class 1 domain containing 3B)
- GOLGA4 (golgin A4)
- PAN3 (poly(A) specific ribonuclease subunit PAN3)
- RREB1 (ras responsive element binding protein 1)

Decreased expression (100):
RPS2, GAPDH, SLC12A2, HSP90B1, HSPA5, HSP90AA1, RPS8, PDIA3, RPL12, VEGFA, RPS3, RPS6, RPS12, DSPP, POTEF, HSP90AB1, DNAJC3, ZBTB20, ARL15, PDIA4, RPLP1, RPL26, CENPF, RPL4, YBX1,
RPL38, RPS20, ADARB1, HSPA8, RPL21, CEMIP2, FHIT, RPL27, H1-4, ADGRV1, DSG2, RPL28, NRIP1, PTPRG, EIF4G3, WBP11, RPS17, RPS18, NAALADL2, SEL1L, ETS2, FOSB, TNFRSF10B, CRIM1, RYBP,
AHR, RPL8, RPL36, FBXO32, PLCB1, CALM1, GMDS, MT2A, EPHB2, GOLGB1, ZSWIM6, NAMPT, CDK1, ISG15, RPS27, SAMD12, ATF4, PSAT1, RPL6, ARID1B, CCND1, TGFBR2, NEK7, H2AZ1, ALDH3A2,
UBA52, NFE2L2, HOOK1, ROCK2, RPL37A, NPTN, CAMKMT, TPR, TMTC2, TUBA1B, DIPK2A, ASNS, NFKBIZ, PDIA6, NR4A2, SGMS2, LRRTM4, KITLG, BCAS3, IRF2BP2, PDZD8, CXCL3, MTERF1, PPP1CB, RTRAF
